Set: Rb1 Deficiency mouse GSE934 sample 932
Species: Mus musculus
Database: Enrichr library Gene Perturbations from GEO
Study: GSE934
Set type: genes differentially expressed after knockdown, knockout, mutation or overexpression of the named gene
Resource: http://www.ncbi.nlm.nih.gov/geo/

Up-regulated or higher (422):
Nptn, Thbs1, Hmgn2-ps1, Ptgs2, Las1l, LOC674800, Ubl3, GM20341, Psma7, Rnf11, Vdac3, Serpinb6a, Eprs1, Sgk1, Txndc17, Acly, Eea1, Cd164, Prdx1, Rpl36, Vps26a, Gstp1, Atp5po, Tnip1, Stmn1,
C78339, Prr13, Mrfap1, H2az1, BC005537, Htra1, Psmd6, Sft2d1, Bud31, Basp1, Nop58, Gtf2a2, Dnaaf10, Dek, Cd63, Sae1, Psme2, Eif3g, Morf4l1, Mocs2, Hnrnpk, Ubqln1, Psma5, Rbm3, Utp3,
Angptl2, Eif2s1, H2-Q7, Eftud2, Tars1, Lgals3, Larp1, Gm7367, Cited2, Elavl1, Cops6, Pdhb, Tgif1, Rab18, Ptma, Atp5pf, Hk1, H2-D1, Atp1b3, Uqcr10, Cct7, Polr2f, Gars1, Scpep1, Iars1,
Kcnn4, Tmod3, Cbx6, Grpel2, Gsn, Ndufs3, Ociad1, Areg, Edf1, Sfr1, Gm11847, Snu13, Dnajb6, Rab9, U2af1, Stam, Ddit4, Mcm3, Snhg1, Psmb6, Bltp2, Cd200, Aco2, Ly6a, Vmp1,
Nsun2, Pdha1, Ap3b1, Hint1, Tsr1, Eif3c, Park7, Qki, Ice1, Ctsh, Tpd52l1, Rpa1, Bri3, Mtch2, Lims1, Hnrnpm, Eno1b, Cript, Paxbp1, Psma6, Banf1, Tnpo1, Psmb3, Mapk6, B2m,
Uqcrb, Fyttd1, Tcf12, Zmynd11, BC094435, Akr1c13, Rnf181, Mrpl51, Ybx3, Ly6e, Emp1, Timm23, Snrpd2, Nsa2, Tbca, Psmd5, Tiparp, Dpy30, Rpl23a, Spg21, Isca1, Septin2, Mdm2, Becn1, Drg1, Ndrg1,
Ubl5, Nop16, Oga, Rbbp7, Hspa9, Cox7a2, Ywhah, Atf4, Mettl9, Smndc1, Ifitm3, Grpel1, Kitl, Eef1d, GM19286, Pla2g4a, Mcm7, Nol7, Cdk2ap1, Eif4a3, Krtcap2, Atp6v1c1, Zfand2a, Dld, Ranbp1,
Rac1, Ndufa9, Taf9-ps, Tomm7, Anapc5, Ptp4a3, Tra2b, Gm5801, Mrpl43, Sptbn1, Ets2, Zfand5, Gtpbp4, Pawr, Aars1, Degs1, Cbfb, Mrpl24, Ivns1abp, Timm17a, Fam50a, Casp3, Fam107b, Amot, Ube2n,
Eif1a, Ralbp1, Dr1, Snai2, Tab2, Dcaf13, Lamp2, Anxa3, Ap3d1, Nup88, Rabggtb, Sumo3, Ssu72, Lrrc59, Cox6a1, Hif1a, Rars1, Higd2a, Plet1, Mrpl13, Clic4, Atp5c1-ps, Ap1ar, Nhp2, Sprr1b,
Rasa1, Mtpn, Morc4, Polr2j, Dazap2, Pabpc1, Ndufb9, Nckap1, Cstb, Slc25a39, Cnbp, Phf5a, Paip2, Vps41, Sptlc1, Timm13, Eif1, Psma4, Asns, Cpe, Hsd3b7, Snrpd1, Psmd7, Nupr1, Fam120a,
Atp5mj, Mrpl18, Psph, Sumo1, Cox7c, Lars1, Skic8, Zcrb1, Gpd2, Uqcrq, Ccz1, Mela, Fam91a1, Eif4a2, Timm8b, Ssna1, Lgals1, Ndufa8, Lrrc58, Cldn4, Erdr1x, Kras, Dnttip2, Tprg1l, Sars1,
Ctsl, Serpine2, Pno1, Fn1, Ctla2a, Srsf2, Gm10221, Adam10, Pomp, Gnb1, Clptm1l, Vps29, Coa3, Tcea1, Slc3a2, Vps4b, Cpox, Eif4ebp1, Cyrib, Sh3bgrl2, Prdx4, Psma2, Rad21, Rps23, Aimp1,
Nmt1, Gps1, Msn, Septin7, Fth1, Ndfip1, Sdc1, Sat1, Npm1, Fam32a, Ube2g1, Cox17, Tmem167, Atp5f1a, Ltc4s, Lsm14a, Rpl7a, Krt19, Smim14, Sec61g, Aldh2, Rnaset2a, Ssrp1, Klf6, Gadd45a,
Lamc2, Aimp2, Slc7a5, Med10, Traf4, Slc20a1, Cox7b, Psmc2, Laptm4b, Ndufv1, Sprr1a, Dync1h1, Mrpl38, Etf1, Pkp1, Gm10845, Gorasp2, Trnt1, Zfp706, Mcm4, Ctbp1, Slc1a4, Eif3a, Esd, Marchf5,
Ndufs6, Pcbp2, Ndufb5, Ldha, AIM1, Col4a1, Ran, Stbd1, Btg1, Eif3l, Emc6, Psmc6, Mt1, Psat1, Atp5f1c, Ddit3, Psmb7, Prpf8, Prelid1, Cog6, Arl1, Trib3, Btf3, Slc71a2, Imp3,
Marchf7, Csnk1a1, Sqstm1, Dcaf1, Pum3, Epb41l4aos, Cyba, Itgb4, Ctnnb1, LOC100045848, Vamp8, Eif5, H2-T11-ps, Mrpl27, Pcbp1, Rab31, Dscaml1, Fv4, Prnp, Scx, Ss18, Cars1, Erh, Eif3d, Ewsr1,
Snrpg, Rpl37, Myc, Igfbp3, Clu, Txnrd1, Elovl5, Hspe1, Zfr, Chuk, Gsk3a, Pcna, Nars1, Mdh2, Napa, Cnpy2, Serinc3, Cox5b, Rab7, Mrpl35, Hspa5

Down-regulated or lower (178):
Bcar1, Btg2, Ak1, Zfp36l2, Tle5, Gsto1, Pdia6, Tkt, Dbndd2, Gnb2, Grb7, Cd81, Ehmt2, Vasp, Ubc, Gnas, Tmsb10, Exoc4, S100a6, Ywhab, Itga3, Rps11, Gsr, Wfdc2, Lmo4,
Tmem59, S100a10, Pptc7, Krt7, Rpl34, Col18a1, Actg2, Dusp1, Junb, Krt20, Tinagl1, Hspg2, App, Ier2, Gm11353, Rps2, Ptprs, Rpl19, Igdcc3, Msln, Myl12b, Rpl28, Med27, Actb, Nrbp1,
Cnn2, Anxa2, Mir686, Pgls, Serpinb9, Tubb5, Hoxb6, Lasp1, Fbln2, Gm15772, S100a11, Colgalt1, Itm2c, Rab11b, Hpcal1, Morf4l2, Rps18-ps6, Hdac6, Actg1, Ywhaz, Ybx1, Ccnd1, Hsp90ab1, Rplp0, Clic1,
Pbx1, Krt8, Crip2, Ctsd, Capn1, Capns1, Rps6, Aldh1a2, Eef2, Rps10, 4833439L19Rik, Gstm1, Epha2, Bax, Rhoc, Vars1, Eif3k, Midn, Ddr1, Cd99, Tuba1c, Gadd45b, Rps5, Fkbp8, Inpp4a,
Tsc22d1, Rps28, Dap, Calm1, D15Ertd50e, Rpl22l1, Gm2a, Mlf2, Gas5, F2rl1, Arf5, Ier3, Id2, Ergic1, Hspa8, Wbp1, Ankrd1, Rpl41, Rps19, Rpl13, Lmna, Igfbp7, Bag2, Cfl1, Plac8,
Mcam, Myh9, Laptm4a, Ptms, Chka, Itm2b, Jund, Mmp14, F2r, Tmsb4x, Tmem160, Gjb3, Phlda3, Arl4c, D030056L22Rik, Pdgfa, Sox11, Rhob, Dhrs1, Arhgdia, Ergic3, Cldn7, Ptpn13, Marcksl1, Rpl3,
Rps7, Atp6v0e2, Ube2m, Rps24, Phlda1, Perp, Akap12, Sfn, Ptov1, Dstn, Cdh6, Wnt7b, Rcc2, Cdkn1a, Hdac7, Tuba1a, Eef1a1, Krt18, Cavin1, Rack1, Ftl1-ps2, Cnn3, Anxa5, Plxnb2, Rplp1,
Tspan8, Tpt1, Wnt10a
